Organism: Mus musculus
Source: Enrichr library RNAseq Automatic GEO Signatures Mouse
Set type: genes differentially expressed between conditions of a GEO RNA-seq study

Up-regulated or higher (250):
Cotl1, Scube1, Pld4, Hoxd9, Chst15, Hoxb9, Clgn, Thbs4, Bicc1, Antxr1, Por, Krt4, Gm9095, Slc16a2, Pde10a, Shank2, Hoxb5, Selenon, Slc6a17, Dleu7, Hoxa3, Tmem132e, Ptprz1, Pbx1, Ppp1r16b,
Pkdcc, Atp1b2, Acp5, Cacna1g, Dsc2, Heg1, Wnt8a, Dusp9, Ankrd44, Rhoq, Kcnv2, Fras1, Ccdc88b, Smyd2, Taf7l, Cyp26a1, Filip1, Vsir, Adcy7, Hpca, Dkkl1, Eeig2, Plaat1, Serpinf1, Uggt2,
Col8a2, Zfyve28, Hdgfl3, Cracd, Clcn4, H60c, Gm13611, Reep1, Mrc2, Pitx2, Sh3bgrl, Porcn, 5730596B20Rik, Rhob, Kcna6, Septin5, Gpr157, Lrat, Hebp2, Fat3, Pxdn, Rnf144b, Wnt2, Cgnl1, Cap2,
Rbp3, Ifngr1, Steap3, Pdgfrb, Maged1, Rgs10, Tshz1, Syt13, Cacnb3, Faim2, Aif1l, Ttc6, Vstm4, Apbb1, Gucy1b1, Pld2, Catsperz, Zbtb7c, Castor2, Gdpd2, Eef1a2, Hoxa6, Ttc39c, 2510009E07Rik, Slc25a24,
Ccnb3, Mogat2, Oasl2, Akt3, Cybrd1, Dach1, Irx3, Stra6, Klf7, Mfhas1, Arsb, Meis2, 1700031F05Rik, Cyp26c1, Stx2, Kcnh7, Speer4a2, Ackr4, Ret, Ano1, Pcdh19, Obox4-ps11, Lrrc75a, Gm12463, Plce1,
Sel1l3, Ptch1, Tub, Oprd1, Pygo1, Slc36a4, Grip1, Mcoln3, Klhl29, Tgfbr3, Tex11, Gca, Fndc1, Col6a2, Gdpd1, Hoxa4, Cd37, Stox2, Snph, Gcgr, Trnp1, Egfem1, Hoxa5, Sp8, Letmd1,
Fam171b, Gfra1, Zmiz1, Cdx1, Hoxa10, Itga11, Sncb, Eml1, Hmgcll1, Homer2, Gypc, Nrip1, Plekha6, Add2, Ak5, Timp2, Zfp703, Hoxa1, Prph, Cyp26b1, Gatm, Egflam, Hoxb6, Itih5, Cidea,
Ptpru, Tmem150c, Rec8, Tspan9, Gfra3, Tdrd7, Spsb1, Klhl23, Clcn5, Apob, Cplx2, 6430548M08Rik, Adra2c, Efnb1, Rbm46, Slc30a4, Ptpn20, Prkd1, Aurkc, Csn3, Prtg, Gprin1, Hoxb3, Coro2a, Smpdl3a,
Mmp9, Camk1, Thsd4, Nfatc1, Raet1d, Tmcc3, Fibcd1, Ptgr3, Asgr1, Aqp3, Rflnb, Eif4e1b, Ube2ql1, Rhobtb1, Fbn2, Pja1, Greb1l, Ebf3, Pknox2, Hoxa7, Ap3b2, Mdk, Stra8, Dhrs3, Zfp618,
Msrb3, Gm13057, Hoxb4, Ski, Brdt, Tle6, Tnnt1, Abcc3, Lyg2, Dpf3, Ctdspl, Tmem229b, Nsd2, Lefty1, Tmtc1, Fads3, Cdk15, Rarb, Gria4, Cuedc1, Fgfr2, Kcnt1, Scube3, Zhx1, Hoxa9

Down-regulated or lower (250):
2610021A01Rik, Acsbg3, Adam19, Adam23, Adarb2, Aff1, Ahnak, Alg13, Ano9, Anxa7, Apela, Arhgap8, Arid5b, Atp1b1, Atp6v0a4, AU018091, Bcat1, Bcl3, Bnc2, Bnipl, Bzw2, CAAA01093181.2, Ccdc121, Cd59b, Cdc5l,
Cdh3, Cdhr1, Cdk2, Cdt1, Cdyl2, Cebpz, Celf4, Cep55, Chchd4, Chmp4c, Cltb, Cmah, Cmtm6, Cnpy1, Cripto, Ctbp2, D630039A03Rik, Dab1, Dapp1, Dmtn, Dnah8, Dpp7, Dpys, Dstn, Dtl,
Echdc2, Eed, Egr1, Elavl2, Elmo1, Enah, Enox1, Epb41l4a, Epha4, Eras, Esrp1, Etv4, Etv5, F2rl1, Fblim1, Fbrsl1, Fbxo22, Fgf10, Fgf17, Fgf4, Foxd3, Fzd5, Gad1, Gart, Gcnt2,
Gid8, Gjb3, Gjb4, Gjb5, Gldc, Gli2, Glod5, Gm3500, Gna14, Gng2, Gnl3, Gnpda1, Gpa33, Gpx2, Gtsf1l, Helb, Hibadh, Hk2, Hmces, Hook2, Hspb8, Ier2, Ifitm1, Ifitm2, Ifrd2,
Igf2bp2, Ildr1, Impdh2, Irak3, Itgb7, Kat6b, Kdelr3, Klf4, Klf5, Klk1, Lama1, Lap3, Laptm5, Ldb1, Lifr, Liph, Lrrc2, Lrrc34, Ly6g6e, Manba, Map1a, Map1b, Mapt, Mcm10, Mitf,
Mkrn1, Mob3c, Morc1, Mov10, Msn, Mybl2, Mycn, Myof, Nabp1, Nanog, Nat10, Nfatc2ip, Niban2, Nol8, Nolc1, Nop2, Nopchap1, Nr0b1, Nr5a2, Ntn1, Orc1, Oxsr1, Paics, Pakap, Parp1,
Parvb, Pde1b, Pdgfa, Pdha1, Pdk1, Pdzd4, Pim3, Plekhf2, Pof1b, Pou2f3, Pou5f1, Prdm1, Prdm14, Prr13, Prss35, Ptk2b, Resf1, Rest, Rigi, Rmnd5b, RP23-316L10.2, Rpe, Rrn3, Rrp1b, Rrp9,
Rtel1, Sall1, Sat1, Scarb2, Tdh, Sema4b, Serpinb6c, Sfrp4, Sgk1, Sgk3, Sh3gl2, Sinhcaf, Slc17a9, Slc20a1, Slc27a2, Slc39a14, Slc44a1, Slc6a6, Slc7a3, Smad7, Socs2, Socs3, Sod2, Spry2, Spry4,
Srm, Srrt, Stat3, Stk38, Tacc2, Tbc1d13, Tcea3, Tcl1, Tcof1, Tcte2, Tdgf1-ps1, Tet1, Tet2, Tfcp2l1, Tfe3, Tfeb, Tfrc, Tgif1, Tmc6, Tmprss13, Tns3, Tor3a, Trim2, Trim25, Trim8,
Triml2, Tubb2b, U2surp, Ubald2, Ubtf, Uhrf1, Usp28, Utf1, Wdr5, Wdr82, Wsb2, Yes1, Zbtb44, Zbtb7a, Zbtb8a, Zfas1, Zfp296, Zfp36l1, Zfp42, Zfp459, Zfp57, Zfp59, Zfp7, Zmat4, Zscan10

Gene set: Dual Med12 Prc1-Dependent Ncrna-Mediated GSE73352 1
Study: GSE73352
